Organism: Homo sapiens
Source: Harmonizome dataset CM4AI KOLF21J CRISPRi Gene Perturbation Atlas
Set type: gene perturbation
Association: gene-gene perturbation associations by differential expression of gene A following perturbation of gene B
Measurement: gene expression by RNA-seq

Increased expression (503):
THAP2, MDGA2, CACNA1E, ADPRHL1, PLXNA4, FKBP9, PDCL2, FDXACB1, CHTF18, MYO1F, JCAD, MMUT, ITPRID2, SKAP1, ERF, FBXL3, SLC30A1, MAF, FMO5, PNPLA6, JAK3, EHD1, SLC35A2, RNF182, HBQ1,
PROSER3, GRM5, FBRS, NEK11, ZNF256, HEATR4, TMEM231, DOLK, MEOX1, GABRG3, MARF1, ZNF10, CPLX2, PIGW, SERPINB6, TAF1B, ZNG1E, TMEM44, ZNF454, ERMARD, ATXN1L, U2AF1L4, FA2H, UPK1B, CCDC85A,
KCTD14, CSGALNACT2, PARP9, WSCD2, CHST9, NPLOC4, PPOX, CMBL, CCDC15, ZNF800, SPATA21, DGKK, ZNF45, CCR5AS, ZKSCAN7, LINC02610, RASSF7, OTULINL, SMAP1, MGAT4B, MAP1B, BCAT1, CCDC66, RNF125, MCM3AP,
BLTP1, NR2C2AP, SORCS1, JAG2, SEMA6A, SPINK2, ENPP7, CUTA, PPARGC1B, LACC1, ZNF780A, ADAMTS4, YOD1, RELL2, PTGES, RSPH6A, PLAGL1, IMPA1, ENPP4, GTF2IRD2B, TMEM120B, SACK1G, BMF, CRYAB, TGFBR3,
GIP, ZNF12, EDA, NXPH2, CA3, SPECC1L, HBS1L, TIMELESS, EML3, FNDC7, MRM1, DICER1, SULT1A1, DPYS, HSD3B2, FBXO8, MYOM1, TRPV4, SLCO4C1, UBE2U, C16orf89, SLC5A10, ARSA, ZNF180, ZNF239,
MTERF2, CEP19, PTH2, IL17RA, PDLIM4, RTN2, ZNF461, PKP3, PCDHB9, NDST2, ATG9A, CRB2, CTHRC1, THAP3, SOX15, MAP7D1, CCDC142, IFT172, TMEM171, ZNF808, MATR3, VSTM2B, PKD1L2, PKD1L3, NCF2,
ZNF234, PPP1R9B, SHROOM1, POMGNT1, FKBP6, FKBPL, GRAMD1C, ZNF71, BTBD8, PLPP6, PIP4P1, CGAS, STING1, DIP2C, SPRY3, SMIM47, ZNF606, ACSL6, DECR2, ANO5, NTF3, NOMO2, SLC2A6, IQUB, FMO2,
GLP1R, RARS1, RADX, JHY, CMKLR2, H2BC17, TEX46, NPIPB2, SPDYE21, H3C4, FNDC10, LOC122526780, SAMTOR, CFAP91, HYCC1, CCDC190, DNAAF4, DOP1B, CPHXL2, TENT5C, H2BC9, SEM1, SHISAL1, HJV, INSYN2A,
CALHM6, B4GAT1-DT, GPR75, NRF1, AGA, OR8D4, COL6A6, ATP12A, NT5C3B, DEPTOR, MTMR7, HAPLN1, MUL1, TRIM69, COX6B2, TMIE, SRSF8, NKRF, C7orf78, CCDC144A, LOC390937, PLEKHO2, LIPK, FOXD3, ACHE,
TLE2, TOP3B, TLR2, MMD2, ANKRD13A, MS4A5, SYT13, HSD11B1L, LEKR1, LAMA1, MAP6D1, CYP39A1, RAB32, CCDC102A, GPR85, GPR82, UBXN8, SLC9A9, LECT2, C2orf69, EXOC3L2, S100B, ZFP2, GSTK1, CP,
BCDIN3D, DAP3, HSD17B3, KLF9, C3orf18, F12, TIGD1, NRL, HGH1, FHL3, GLRX2, S100A16, GRK5, PCYOX1L, KLF5, TLL1, CBX2, BAIAP2L2, HNRNPF, SLC6A13, SLC47A2, SLC47A1, POLR3H, TAC3, OLFML1,
ZNF628, C1orf159, HDAC2, PIK3IP1, SLC13A3, ZNF367, APBA1, GABRP, SMYD5, CEACAM19, LMF2, TMEM53, PRSS51, ZFP69, RAB3IL1, ABHD1, TMCC3, HVCN1, SLC13A4, TTLL11, TCEA3, CNPY4, RFX8, IGFBP7, CKLF,
CLIC6, NIM1K, DMD, CTF1, TBC1D25, KRTCAP2, ITGA9, MRGPRF, CRABP1, RAB6B, WIF1, IGIP, LYPD1, CHIC1, ADGRD1, CTSF, PWP2, PLAC8, SLC22A2, XRCC6, ITGAM, PTPN13, ENTPD6, SLC17A6, ZNF304,
FKBP1C, CNR1, GAS2L1, TBKBP1, OTP, XRCC2, SIGLEC10, HTR1B, PLD1, EMILIN3, CPVL, NFATC2, TIPE2, PCDH17, SEC14L2, ISL1, MROH9, VWA1, ZC3HC1, PHF1, TGFB1I1, GTF2A1L, EIF5AL1, ALDH5A1, RNASEH2A,
NEIL2, RCE1, ABCB1, RELN, CRISPLD2, ZNF841, SLC31A2, INF2, SNX32, IL17B, ZNF268, DGKG, NPY, SERHL2, ANKRD44, MELK, DCHS1, DSCAM, ZNF266, ST8SIA5, LXN, ZNF488, ZNF391, ZNF774, ZNF619,
MSRB3, LCA5L, FILIP1, AMPD1, PCBD2, FAT4, FAM110C, DNAAF3, REM2, PLK5, HMGN5, GPD1L, CD69, LCN10, CCT6B, C9orf153, CACNB2, HSBP1L1, TMEM129, HIPK4, GNRH1, PTCHD4, PGBD4, MPL, HLA-DRB1,
GNAZ, FST, COQ7, BRICD5, ACTR3, CYP1B1, ANGPTL7, AQP1, LCP1, MED12L, SLC5A5, ADAM28, ZNF214, ADAM29, CHP2, SMG8, ZNF829, KCNH4, PTPN5, NRBP2, TK2, TMEM81, SNRNP40, EFEMP2, RHBG,
KCNK17, MMP19, TRAF3IP3, PNMT, MMP11, EIF3G, BST2, DHX57, CALU, ZMAT4, CASP8AP2, HSP90AA1, STARD3NL, MAP7, NCOA3, CNIH4, TXNL4A, BRSK2, RILPL1, CEMIP, FIG4, ENAH, GSE1, PUS7, COL5A1,
F3, IFFO2, FLVCR2, VASN, ENPP5, FUT9, PLIN2, GALNT4, ARRDC3, MBD1, PNPLA7, LPCAT2, CORO2B, GSTM2, KCNJ6, FBXO10, FREM1, KCNN1, ARHGEF35, ABCA3, ABCD1, C17orf67, LRRTM3, DCTN2, BRINP1,
CCNYL1, RBSN, KIAA0319, SLITRK5, ABHD2, CLCN7, NDUFC2, EFCAB13, WIPF3, MVD, GPAA1, GABRA3, LRRC2, CTDSP2, NUP153, TENT4A, UVRAG, HNRNPR, FAT3, CPEB4, NRDE2, CTIF, RAB1B, SESN3, ZBTB46,
GPC3, DRC2, PBX1

Decreased expression (270):
IGSF3, SMARCC2, KMT2B, RASGEF1B, CHCHD7, LNX2, SLC33A1, PPP2R5A, TMEM92, PRKCSH, KIT, C9orf72, PKIA, INPP5B, SHISAL2B, ALG1, NAT14, CLN3, CDH13, FAM110A, SF3B3, CENPO, CAV1, TMEM179B, CSRP2,
GRIN2A, GRIN2D, VEPH1, RNF19A, ACTR1B, CD74, CHAC1, RDH14, VCF2, GPCPD1, CDC42BPA, TAF5, COL23A1, ZNF43, ZFP82, PPP4R1, LDLRAP1, ZBTB38, NISCH, ELOVL1, STRADA, PRR14L, FCGRT, CNFN, FABP7,
TNFAIP1, SIRT3, CRY2, TSTD2, ATG16L1, TMEM220, GALK2, SERAC1, DERL3, ZNF875, WIZ, PRELID2, H3C2, TENT5B, GID4, DENND2B, UBXN2B, GINM1, PDZD11, RAB38, GRIPAP1, CAMKV, MYBL1, DNAL1, RNF157,
MOSPD3, HDX, TOLLIP, VWCE, GSR, OVOL2, TRMT6, SMARCA2, SACS, SLC1A1, JOSD1, SCP2, ESRRA, SCAMP2, TNFAIP8L2-SCNM1, ZNF280C, DDR1, SCAPER, SCAMP5, CYB5D2, AKT1, IRAK1, TNK2, SH3BP5, RNF180,
ZNF576, SMARCB1, AKAP11, CD99L2, CCDC28B, AFF3, ZNF627, CTSB, JAK2, EDNRB, PIK3R4, CDC25B, FANCB, FERMT2, C21orf58, REV1, SNED1, KHDC1, SNAPC2, SKP2, STIM1, IPO4, MGST2, DAB2, CGRRF1,
NUMBL, PIAS4, EIF3F, RAD51D, MORN4, PLXNC1, GALNT3, RRP7A, SYT9, MPDU1, GALE, ZNF394, EFCAB10, AAMDC, SIDT2, BCL2L11, RALB, ASGR1, LRRC8E, ATP6AP1, PHF7, RIC8A, ZNF594, PPP1R15A, UBAP1L,
PCDHB15, RABIF, HSD17B14, PAPLN, STK17B, TMED1, AFAP1L1, MROH8, CHMP6, CDC42EP4, TKFC, CLDN15, WAPL, CFAP410, MTARC2, CRPPA, CFAP300, ATOSA, TMEM165, BCAM, THRA, RAB30, SPRTN, FAHD2A, GPR137,
METTL1, ZYG11A, CDC42EP2, SH3BP2, C11orf71, PDGFC, L3MBTL2, NNAT, SEMA4A, CD109, LEFTY1, DYRK3, MGAT2, PHYHD1, ARHGEF2, SCAF1, PLXNB1, SFXN4, ABHD8, MAN1B1, FRRS1, C4orf33, ITPRIPL2, ABCA5, TCEAL2,
CAND2, PPP1R3F, CAMSAP3, ATG16L2, CDKN1A, TMEM127, SLC35B2, GPAM, CCDC8, FXYD7, AXL, LAMC2, CNTROB, MBLAC2, CCDC61, RGS7BP, RHOF, ANKRD54, DDX31, TMEM39A, POLH, RACGAP1, RWDD3, ARL5A, CWC25,
ATRNL1, PRKN, NDUFA7, DDX42, SLC39A7, INTS9, PRPSAP2, DERL2, EED, AAAS, USP39, TRDMT1, SEC23A, ZFAND4, AKIRIN1, ROMO1, NOS1AP, TRIM28, HEBP1, SNAPC1, LDB1, DYNC2I1, AKAP12, ASAP3, AMPH,
PRKAG1, TENM4, DDA1, SNX18, GIT1, BEX5, MYRIP, UPP1, CALCB, HMGCL, CINP, HEXIM2, FBXW5, HRAS, THAP7, ARHGAP4, SDK2, TSEN34, EBAG9, MAP3K14

Set: ZMAT2
zinc finger, matrin-type 2.  (NCBI Entrez Gene Database, 153527)
